Gene set: tolfenamic acid-2120
Species: Homo sapiens
Database: Harmonizome dataset CMAP Signatures of Differentially Expressed Genes for Small Molecules
Set type: small molecule perturbation
Association: gene-small molecule associations by differential expression of gene following small molecule perturbation
Measurement: gene expression by microarray

Increased expression (100):
- ABCA1 (ATP binding cassette subfamily A member 1)
- ABCG2 (ATP binding cassette subfamily G member 2 (JR blood group))
- ACAN (aggrecan)
- ADGRE2 (adhesion G protein-coupled receptor E2)
- ALOX12P2 (arachidonate 12-lipoxygenase pseudogene 2)
- ANGPTL4 (angiopoietin like 4)
- ANP32A-IT1 (ANP32A intronic transcript 1)
- ANTXR1 (ANTXR cell adhesion molecule 1)
- ARHGEF17 (Rho guanine nucleotide exchange factor 17)
- ATF6B (activating transcription factor 6 beta)
- BAIAP3 (BAI1 associated protein 3)
- BAX (BCL2 associated X, apoptosis regulator)
- BBS9 (Bardet-Biedl syndrome 9)
- BEGAIN (brain enriched guanylate kinase associated)
- BMP4 (bone morphogenetic protein 4)
- CCDC28B (coiled-coil domain containing 28B)
- CD22 (CD22 molecule)
- CD33 (CD33 molecule)
- CDK20 (cyclin dependent kinase 20)
- CHST8 (carbohydrate sulfotransferase 8)
- COL9A2 (collagen type IX alpha 2 chain)
- CPEB1 (cytoplasmic polyadenylation element binding protein 1)
- CPT1A (carnitine palmitoyltransferase 1A)
- CSE1L (chromosome segregation 1 like)
- CST4 (cystatin S)
- CTNND2 (catenin delta 2)
- DOK4 (docking protein 4)
- EFNA3 (ephrin A3)
- ELSPBP1 (epididymal sperm binding protein 1)
- EXD3 (exonuclease 3'-5' domain containing 3)
- EZH1 (enhancer of zeste 1 polycomb repressive complex 2 subunit)
- FAAP24 (FA core complex associated protein 24)
- GAD2 (glutamate decarboxylase 2)
- GBP2 (guanylate binding protein 2)
- H2BC11 (H2B clustered histone 11)
- H4C1 (H4 clustered histone 1)
- HPS1 (HPS1 biogenesis of lysosomal organelles complex 3 subunit 1)
- IFI30 (IFI30 lysosomal thiol reductase)
- IFI44L (interferon induced protein 44 like)
- ITGB7 (integrin subunit beta 7)
- JUN (Jun proto-oncogene, AP-1 transcription factor subunit)
- KAZALD1 (Kazal type serine peptidase inhibitor domain 1)
- KCNJ15 (potassium inwardly rectifying channel subfamily J member 15)
- KIR2DL1 (killer cell immunoglobulin like receptor, two Ig domains and long cytoplasmic tail 1)
- LDB1 (LIM domain binding 1)
- LIPE (lipase E, hormone sensitive type)
- LYPD3 (LY6/PLAUR domain containing 3)
- MAPT (microtubule associated protein tau)
- MARCKS (myristoylated alanine rich protein kinase C substrate)
- MGC2889 (uncharacterized protein MGC2889)
- MLLT10 (MLLT10 histone lysine methyltransferase DOT1L cofactor)
- MRM1 (mitochondrial rRNA methyltransferase 1)
- MXD4 (MAX dimerization protein 4)
- MYOZ1 (myozenin 1)
- NCAPH2 (non-SMC condensin II complex subunit H2)
- NR4A2 (nuclear receptor subfamily 4 group A member 2)
- OAS1 (2'-5'-oligoadenylate synthetase 1)
- OASL (2'-5'-oligoadenylate synthetase like)
- P2RY6 (pyrimidinergic receptor P2Y6)
- PDGFB (platelet derived growth factor subunit B)
- PDK3 (pyruvate dehydrogenase kinase 3)
- PEX11A (peroxisomal biogenesis factor 11 alpha)
- PIK3IP1 (phosphoinositide-3-kinase interacting protein 1)
- PPIA (peptidylprolyl isomerase A)
- PSMB1 (proteasome 20S subunit beta 1)
- PTPN21 (protein tyrosine phosphatase non-receptor type 21)
- RAB28 (RAB28, member RAS oncogene family)
- RAPGEF2 (Rap guanine nucleotide exchange factor 2)
- REST (RE1 silencing transcription factor)
- RGS10 (regulator of G protein signaling 10)
- RGS4 (regulator of G protein signaling 4)
- RNF5 (ring finger protein 5)
- RPH3AL (rabphilin 3A like (without C2 domains))
- RPL10 (ribosomal protein L10)
- SCAND2P (SCAN domain containing 2 pseudogene)
- SLC18A2 (solute carrier family 18 member A2)
- SLC6A9 (solute carrier family 6 member 9)
- SLC9A2 (solute carrier family 9 member A2)
- SMAD1 (SMAD family member 1)
- SNCG (synuclein gamma)
- SORBS1 (sorbin and SH3 domain containing 1)
- SPHK2 (sphingosine kinase 2)
- SPINK5 (serine peptidase inhibitor Kazal type 5)
- SSX3 (SSX family member 3)
- STS (steroid sulfatase)
- SYNGR3 (synaptogyrin 3)
- TAOK1 (TAO kinase 1)
- TBKBP1 (TBK1 binding protein 1)
- TBX2 (T-box transcription factor 2)
- TCF7L2 (transcription factor 7 like 2)
- TIMM50 (translocase of inner mitochondrial membrane 50)
- TMT1A (thiol methyltransferase 1A)
- UCP2 (uncoupling protein 2)
- UNC13A (unc-13 homolog A)
- UNC45A (unc-45 myosin chaperone A)
- USP7 (ubiquitin specific peptidase 7)
- XRCC3 (X-ray repair cross complementing 3)
- YY2 (YY2 transcription factor)
- ZNF428 (zinc finger protein 428)
- ZNF442 (zinc finger protein 442)

Decreased expression (98):
FHIP2B, MAGEH1, ZNF767P, PIM2, FBXL7, RPGR, HSF2BP, RPE, JAM3, SNX24, ZBTB3, MPDZ, PNRC1, ZNF804A, TSEN2, PDSS2, HIRIP3, GPATCH2L, DTWD1, APOLD1, TRMT2A, MANSC1, TRIM5, ZNF215, NECTIN3,
TRMU, PPBP, SMUG1, CLK2, PTBP2, NPM3, ZW10, SH3BGR, JUNB, CEBPG, STEEP1, NAP1L3, PCYT2, LIG4, IRF7, PUS7L, THBS3, PTPN13, H1-0, PLCB3, CCN1, PTCD1, SLC36A1, AAAS, SNTA1,
EDN1, POLR1F, DYNC2I1, OLFML2A, ADAMTS1, RNF111, BLOC1S1, IKZF5, FLRT3, PDLIM2, ARRB2, C1orf105, ASB8, NPFFR1, KDM7A, IL17RB, RHPN1-AS1, AGL, GRWD1, ZNF551, TAF13, F3, PLSCR4, CYP1A1, ZBTB10,
NABP2, ORC1, LOC100272216, TLCD3A, BCL2L2, BAK1, USP5, YAF2, OSR2, CEMIP2, SP140L, FKBP10, TESK2, EHF, PLK2, FAM53B, LUC7L, EVPL, RBL1, SAMHD1, RAB3A, POMT2, TRAF6
